valinomycin-5906
Homo sapiens, Harmonizome dataset CMAP Signatures of Differentially Expressed Genes for Small Molecules

Set type: small molecule perturbation
Association: gene-small molecule associations by differential expression of gene following small molecule perturbation
Measurement: gene expression by microarray

Increased expression (99):
- AAGAB (alpha and gamma adaptin binding protein)
- ABCB6 (ATP binding cassette subfamily B member 6 (LAN blood group))
- ADGRA2 (adhesion G protein-coupled receptor A2)
- AMOTL2 (angiomotin like 2)
- ARHGEF2 (Rho/Rac guanine nucleotide exchange factor 2)
- ATF3 (activating transcription factor 3)
- CAMK1D (calcium/calmodulin dependent protein kinase ID)
- CCDC87 (coiled-coil domain containing 87)
- CD82 (CD82 molecule)
- CENPO (centromere protein O)
- CHAC1 (ChaC glutathione specific gamma-glutamylcyclotransferase 1)
- CLGN (calmegin)
- DDIT3 (DNA damage inducible transcript 3)
- DDIT4 (DNA damage inducible transcript 4)
- DOCK6 (dedicator of cytokinesis 6)
- DOK4 (docking protein 4)
- DRD1 (dopamine receptor D1)
- DTNA (dystrobrevin alpha)
- EHMT1 (euchromatic histone lysine methyltransferase 1)
- ENPEP (glutamyl aminopeptidase)
- EPHB2 (EPH receptor B2)
- ESR1 (estrogen receptor 1)
- ETS2 (ETS proto-oncogene 2, transcription factor)
- FHL1 (four and a half LIM domains 1)
- FRAS1 (Fraser extracellular matrix complex subunit 1)
- FRMD4A (FERM domain containing 4A)
- GAD1 (glutamate decarboxylase 1)
- GNAT2 (G protein subunit alpha transducin 2)
- GRB10 (growth factor receptor bound protein 10)
- GSTA3 (glutathione S-transferase alpha 3)
- GTPBP2 (GTP binding protein 2)
- H2BC15 (H2B clustered histone 15)
- HLF (HLF transcription factor, PAR bZIP family member)
- HOXA11 (homeobox A11)
- ICAM1 (intercellular adhesion molecule 1)
- INHBE (inhibin subunit beta E)
- KIF21B (kinesin family member 21B)
- KLF2 (KLF transcription factor 2)
- LAT2 (linker for activation of T cells family member 2)
- LOXL3 (lysyl oxidase like 3)
- LRRC37BP1 (leucine rich repeat containing 37B pseudogene 1)
- LTB (lymphotoxin beta)
- LTBP2 (latent transforming growth factor beta binding protein 2)
- MBNL2 (muscleblind like splicing regulator 2)
- MED16 (mediator complex subunit 16)
- MEF2D (myocyte enhancer factor 2D)
- MLLT10 (MLLT10 histone lysine methyltransferase DOT1L cofactor)
- MRPL41 (mitochondrial ribosomal protein L41)
- MTHFR (methylenetetrahydrofolate reductase)
- MYL4 (myosin light chain 4)
- NAV2 (neuron navigator 2)
- NCF4 (neutrophil cytosolic factor 4)
- NEDD4L (NEDD4 like E3 ubiquitin protein ligase)
- NF1 (neurofibromin 1)
- NFIL3 (nuclear factor, interleukin 3 regulated)
- NFKBIB (NFKB inhibitor beta)
- NIPSNAP3B (nipsnap homolog 3B)
- NSUN6 (NOP2/Sun RNA methyltransferase 6)
- NUPR1 (nuclear protein 1, transcriptional regulator)
- PLD1 (phospholipase D1)
- PMAIP1 (phorbol-12-myristate-13-acetate-induced protein 1)
- PPM1E (protein phosphatase, Mg2+/Mn2+ dependent 1E)
- PRKCA (protein kinase C alpha)
- PSCA (prostate stem cell antigen)
- RAD52 (RAD52 DNA repair protein)
- RETREG1 (reticulophagy regulator 1)
- RPS6KA2 (ribosomal protein S6 kinase A2)
- RUSC2 (RUN and SH3 domain containing 2)
- RYR1 (ryanodine receptor 1)
- SCUBE2 (signal peptide, CUB domain and EGF like domain containing 2)
- SEMA6A (semaphorin 6A)
- SENP5 (SUMO specific peptidase 5)
- SFTPC (surfactant protein C)
- SIRT5 (sirtuin 5)
- SLC1A4 (solute carrier family 1 member 4)
- SLC30A3 (solute carrier family 30 member 3)
- SLC6A9 (solute carrier family 6 member 9)
- SLC7A11 (solute carrier family 7 member 11)
- SMG5 (SMG5 nonsense mediated mRNA decay factor)
- SNCA (synuclein alpha)
- STK24 (serine/threonine kinase 24)
- STX7 (syntaxin 7)
- TBX3 (T-box transcription factor 3)
- TFF2 (trefoil factor 2)
- TLE2 (TLE family member 2, transcriptional corepressor)
- TNFRSF21 (TNF receptor superfamily member 21)
- TRIB3 (tribbles pseudokinase 3)
- TSPAN9 (tetraspanin 9)
- UCN (urocortin)
- UPF3A (UPF3A regulator of nonsense mediated mRNA decay)
- URB1 (URB1 ribosome biogenesis factor)
- VEGFA (vascular endothelial growth factor A)
- VLDLR (very low density lipoprotein receptor)
- WAS (WASP actin nucleation promoting factor)
- XIAP (X-linked inhibitor of apoptosis)
- YIF1B (Yip1 interacting factor homolog B, membrane trafficking protein)
- ZFTRAF1 (zinc finger TRAF-type and ring finger containing 1)
- ZNF358 (zinc finger protein 358)
- ZNF419 (zinc finger protein 419)

Decreased expression (95):
ACTA1, ACTN3, ADGRG2, AHDC1, AVPR1B, BCL2A1, C5AR2, CABP5, CACNG3, CCKBR, CDKN2D, CETN1, CFAP68, CHRNA6, CHRNB1, CLCA1, CNTN1, COLGALT2, CPLX2, CRIP1, CXXC4, DEPDC5, DGAT1, DUOX2, EGLN3,
ELAVL3, ENOX1, F2R, FCGRT, FGF13, FGR, GABRB2, GIPR, GMPR, GPT, HAO1, HOXB2, HOXC5, HSPA2, IDI2-AS1, IFNA16, IFT54, IL12RB2, KCNIP2, KCNK10, KLHL29, KLK5, LECT2, LENEP, LGALS4,
LINC00260, LRP4, MALL, MAOB, MCTP1, MEFV, MEGF6, MMRN2, MTSS2, MUC3B, NANOG, NMNAT2, OSBP2, PCDH12, PGR, PNMA8A, RAB40AL, RAB40C, RASSF2, RFX2, RIBC2, RND1, RPL10L, RSPH6A, S1PR2,
SAMD9, SAMSN1, SEMA6B, SH2D2A, SLAMF7, SLFN12, SOCS7, SPINK5, SULT1E1, SULT4A1, TBL1Y, TM4SF4, TMPRSS5, TNFSF18, TNFSF9, TYRP1, XCR1, ZC2HC1C, ZNF205, ZNF76
